# Down-regulated Genes In The Heart Of HD Q175 Mice PMID26900923

Organism: Homo sapiens
Source: Enrichr library HDSigDB Human 2021
Set type: gene signatures collected for Huntington's disease research
Resource: https://www.hdinhd.org/

Genes (23):
- CLN6 (CLN6 transmembrane ER protein)
- ANKRD44 (ankyrin repeat domain 44)
- ITGA2B (integrin subunit alpha 2b)
- SELL (selectin L)
- CSF3R (colony stimulating factor 3 receptor)
- TRIM7 (tripartite motif containing 7)
- PACSIN2 (protein kinase C and casein kinase substrate in neurons 2)
- TREML2 (triggering receptor expressed on myeloid cells like 2)
- TCP11L2 (t-complex 11 like 2)
- XPO4 (exportin 4)
- PRUNE2 (prune homolog 2 with BCH domain)
- SCN4A (sodium voltage-gated channel alpha subunit 4)
- GPAM (glycerol-3-phosphate acyltransferase, mitochondrial)
- NABP1 (nucleic acid binding protein 1)
- HTT (huntingtin)
- CSF2RB (colony stimulating factor 2 receptor subunit beta)
- S100A8 (S100 calcium binding protein A8)
- CDH4 (cadherin 4)
- RETNLB (resistin like beta)
- GNB3 (G protein subunit beta 3)
- IL1B (interleukin 1 beta)
- MMP8 (matrix metallopeptidase 8)
- S100A9 (S100 calcium binding protein A9)

Study: PMID:26900923
